Organism: Homo sapiens
Source: Harmonizome dataset Tahoe Therapeutics Tahoe 100M Perturbation Atlas
Set type: drug perturbation
Association: gene-drug perturbation associations by differential expression of gene following drug perturbation
Measurement: gene expression by RNA-seq

Increased expression (100):
- VIM (vimentin)
- TMSB10 (thymosin beta 10)
- HSP90AB1 (heat shock protein 90 alpha family class B member 1)
- FTL (ferritin light chain)
- HNRNPA2B1 (heterogeneous nuclear ribonucleoprotein A2/B1)
- HSP90AA1 (heat shock protein 90 alpha family class A member 1)
- RPS12 (ribosomal protein S12)
- RPS8 (ribosomal protein S8)
- GAPDH (glyceraldehyde-3-phosphate dehydrogenase)
- RPS3 (ribosomal protein S3)
- NPM1 (nucleophosmin 1)
- SCD (stearoyl-CoA desaturase)
- RPL23 (ribosomal protein L23)
- AREG (amphiregulin)
- NAP1L1 (nucleosome assembly protein 1 like 1)
- RPL37A (ribosomal protein L37a)
- HSP90B1 (heat shock protein 90 beta family member 1)
- RPS27A (ribosomal protein S27a)
- TPT1 (tumor protein, translationally-controlled 1)
- RPL26 (ribosomal protein L26)
- EIF1 (eukaryotic translation initiation factor 1)
- MYL6 (myosin light chain 6)
- RPS6 (ribosomal protein S6)
- RACK1 (receptor for activated C kinase 1)
- RPL12 (ribosomal protein L12)
- RPL35A (ribosomal protein L35a)
- RPL19 (ribosomal protein L19)
- PTMA (prothymosin alpha)
- RPS19 (ribosomal protein S19)
- CNRIP1 (cannabinoid receptor interacting protein 1)
- RPLP2 (ribosomal protein lateral stalk subunit P2)
- RPLP1 (ribosomal protein lateral stalk subunit P1)
- AHNAK (AHNAK nucleoprotein)
- HNRNPH1 (heterogeneous nuclear ribonucleoprotein H1)
- RPL11 (ribosomal protein L11)
- TPI1 (triosephosphate isomerase 1)
- RPL9 (ribosomal protein L9)
- RPS13 (ribosomal protein S13)
- RPL37 (ribosomal protein L37)
- RPL5 (ribosomal protein L5)
- RPLP0 (ribosomal protein lateral stalk subunit P0)
- ACTG1 (actin gamma 1)
- CALR (calreticulin)
- ITGB1 (integrin subunit beta 1)
- MYL12B (myosin light chain 12B)
- LDHA (lactate dehydrogenase A)
- RPL27 (ribosomal protein L27)
- PCBP2 (poly(rC) binding protein 2)
- YBX1 (Y-box binding protein 1)
- MYL12A (myosin light chain 12A)
- RPL31 (ribosomal protein L31)
- EIF3A (eukaryotic translation initiation factor 3 subunit A)
- RPL4 (ribosomal protein L4)
- RPL36 (ribosomal protein L36)
- NACA (nascent polypeptide associated complex subunit alpha)
- RPS27 (ribosomal protein S27)
- RPL7 (ribosomal protein L7)
- ENO1 (enolase 1)
- RPS16 (ribosomal protein S16)
- RPL13A (ribosomal protein L13a)
- EIF4A2 (eukaryotic translation initiation factor 4A2)
- EEF2 (eukaryotic translation elongation factor 2)
- PABPC1 (poly(A) binding protein cytoplasmic 1)
- RPL34 (ribosomal protein L34)
- RPS4X (ribosomal protein S4 X-linked)
- RPS29 (ribosomal protein S29)
- RPS23 (ribosomal protein S23)
- KDM3A (lysine demethylase 3A)
- KTN1 (kinectin 1)
- SQSTM1 (sequestosome 1)
- RPS17 (ribosomal protein S17)
- RPS20 (ribosomal protein S20)
- YBX3 (Y-box binding protein 3)
- EEF1G (eukaryotic translation elongation factor 1 gamma)
- RPL17-C18orf32 (RPL17-C18orf32 readthrough)
- RPS14 (ribosomal protein S14)
- EIF2S2 (eukaryotic translation initiation factor 2 subunit beta)
- RPL36A (ribosomal protein L36a)
- SET (SET nuclear proto-oncogene)
- RPS24 (ribosomal protein S24)
- PSMA7 (proteasome 20S subunit alpha 7)
- PDE4D (phosphodiesterase 4D)
- CANX (calnexin)
- SLC25A3 (solute carrier family 25 member 3)
- RPL38 (ribosomal protein L38)
- HSPA9 (heat shock protein family A (Hsp70) member 9)
- RPS2 (ribosomal protein S2)
- EIF4G2 (eukaryotic translation initiation factor 4 gamma 2)
- HSPD1 (heat shock protein family D (Hsp60) member 1)
- ATP5F1E (ATP synthase F1 subunit epsilon)
- TPR (translocated promoter region, nuclear basket protein)
- PDK4 (pyruvate dehydrogenase kinase 4)
- RPS5 (ribosomal protein S5)
- WWOX (WW domain containing oxidoreductase)
- RPL7A (ribosomal protein L7a)
- YWHAB (tyrosine 3-monooxygenase/tryptophan 5-monooxygenase activation protein beta)
- LOC112694756 (uncharaterized LOC112694756)
- S100A6 (S100 calcium binding protein A6)
- RPL15 (ribosomal protein L15)
- PRDX1 (peroxiredoxin 1)

Decreased expression (100):
- NLGN1 (neuroligin 1)
- SEMA3A (semaphorin 3A)
- SMURF2 (SMAD specific E3 ubiquitin protein ligase 2)
- RASAL2 (RAS protein activator like 2)
- PCDH7 (protocadherin 7)
- SERPINB2 (serpin family B member 2)
- EHBP1 (EH domain binding protein 1)
- DPYD (dihydropyrimidine dehydrogenase)
- NHSL1 (NHS like 1)
- DST (dystonin)
- SRGAP1 (SLIT-ROBO Rho GTPase activating protein 1)
- MMP12 (matrix metallopeptidase 12)
- ZNF804A (zinc finger protein 804A)
- NR5A2 (nuclear receptor subfamily 5 group A member 2)
- SEMA3C (semaphorin 3C)
- ROBO2 (roundabout guidance receptor 2)
- CARD16 (caspase recruitment domain family member 16)
- SYT1 (synaptotagmin 1)
- RERE (arginine-glutamic acid dipeptide repeats)
- CRIM1 (cysteine rich transmembrane BMP regulator 1)
- NF1 (neurofibromin 1)
- DLC1 (DLC1 Rho GTPase activating protein)
- BIRC6 (baculoviral IAP repeat containing 6)
- ANKRD28 (ankyrin repeat domain 28)
- CCN2 (cellular communication network factor 2)
- NAV3 (neuron navigator 3)
- LRRTM4 (leucine rich repeat transmembrane neuronal 4)
- CMIP (c-Maf inducing protein)
- DTNA (dystrobrevin alpha)
- CELF2 (CUGBP Elav-like family member 2)
- MKI67 (marker of proliferation Ki-67)
- SBF2 (SET binding factor 2)
- KCNQ5 (potassium voltage-gated channel subfamily Q member 5)
- SNCA (synuclein alpha)
- MARCHF4 (membrane associated ring-CH-type finger 4)
- CLDN1 (claudin 1)
- EGFR (epidermal growth factor receptor)
- EGR1 (early growth response 1)
- EIF4G3 (eukaryotic translation initiation factor 4 gamma 3)
- CUBN (cubilin)
- SLC38A2 (solute carrier family 38 member 2)
- PRIM2 (DNA primase subunit 2)
- P3H2 (prolyl 3-hydroxylase 2)
- TMEM123 (transmembrane protein 123)
- UBE2E2 (ubiquitin conjugating enzyme E2 E2)
- ADGRG6 (adhesion G protein-coupled receptor G6)
- CSMD3 (CUB and Sushi multiple domains 3)
- ANKRD12 (ankyrin repeat domain 12)
- CUX1 (cut like homeobox 1)
- PRR16 (proline rich 16)
- TSPAN5 (tetraspanin 5)
- ERC1 (ELKS/RAB6-interacting/CAST family member 1)
- ANKRD17 (ankyrin repeat domain 17)
- EXOC4 (exocyst complex component 4)
- MACF1 (microtubule actin crosslinking factor 1)
- FCHSD2 (FCH and double SH3 domains 2)
- PITPNC1 (phosphatidylinositol transfer protein cytoplasmic 1)
- NABP1 (nucleic acid binding protein 1)
- JMJD1C (jumonji domain containing 1C)
- USP34 (ubiquitin specific peptidase 34)
- ERBIN (erbb2 interacting protein)
- LRBA (LPS responsive beige-like anchor protein)
- PACS1 (phosphofurin acidic cluster sorting protein 1)
- LRPPRC (leucine rich pentatricopeptide repeat containing)
- TRIO (trio Rho guanine nucleotide exchange factor)
- TAS2R14 (taste 2 receptor member 14)
- NEBL (nebulette)
- RAP1GDS1 (Rap1 GTPase-GDP dissociation stimulator 1)
- MSRB3 (methionine sulfoxide reductase B3)
- MMP16 (matrix metallopeptidase 16)
- SRBD1 (S1 RNA binding domain 1)
- UAP1 (UDP-N-acetylglucosamine pyrophosphorylase 1)
- ECT2 (epithelial cell transforming 2)
- THSD4 (thrombospondin type 1 domain containing 4)
- EIF4G1 (eukaryotic translation initiation factor 4 gamma 1)
- PHLDA1 (pleckstrin homology like domain family A member 1)
- MED12L (mediator complex subunit 12L)
- TANC2 (tetratricopeptide repeat, ankyrin repeat and coiled-coil containing 2)
- MTCL1 (microtubule crosslinking factor 1)
- RABGAP1L (RAB GTPase activating protein 1 like)
- TEAD1 (TEA domain transcription factor 1)
- DIP2B (DIP2 acetate--CoA ligase B (putative))
- DIAPH2 (diaphanous related formin 2)
- RBMS3 (RNA binding motif single stranded interacting protein 3)
- ELP4 (elongator acetyltransferase complex subunit 4)
- ZNF407 (zinc finger protein 407)
- KSR2 (kinase suppressor of ras 2)
- CSGALNACT1 (chondroitin sulfate N-acetylgalactosaminyltransferase 1)
- SRPK2 (SRSF protein kinase 2)
- ASAP1 (ArfGAP with SH3 domain, ankyrin repeat and PH domain 1)
- SUPT3H (SPT3 homolog, SAGA and STAGA complex component)
- KIF18B (kinesin family member 18B)
- FSTL5 (follistatin like 5)
- FER (FER tyrosine kinase)
- SPIDR (scaffold protein involved in DNA repair)
- L3MBTL4 (L3MBTL histone methyl-lysine binding protein 4)
- STARD4 (StAR related lipid transfer domain containing 4)
- EML4 (EMAP like 4)
- TM4SF1 (transmembrane 4 L six family member 1)
- TGM2 (transglutaminase 2)

Gene set: LJI308_A-427
LJI308 perturbation in A-427 cell line (Tahoe Therapeutics)
